# Cysteamine (hydrochloride)_J82

Organism: Homo sapiens
Source: Harmonizome dataset Tahoe Therapeutics Tahoe 100M Perturbation Atlas
Set type: drug perturbation
Association: gene-drug perturbation associations by differential expression of gene following drug perturbation
Measurement: gene expression by RNA-seq

Cysteamine (hydrochloride) perturbation in J82 cell line (Tahoe Therapeutics)

Increased expression (100):
TRIO, SERPINE1, NAV2, POTEF, IGFBP3, ERBIN, NALF1, PLOD2, MSN, HSP90AA1, ABCA1, PTK2, NDRG1, MYH9, FLNB, UACA, UBA6, ASAP1, FOSL1, LPP, MT2A, DLG1, SMAD3, LAMC1, DTNA,
DST, GBE1, PABPC1, IMMP2L, ASPH, NEDD4L, FNDC3B, SMURF2, PACS1, PODXL, ZSWIM6, ZNF841, FLNA, NCOR2, DIAPH3, PPP3CA, AGAP1, AKT3, SPOCK1, EGFR, SIPA1L3, PDLIM5, RAD51B, KTN1, NAV1,
SEPTIN9, VEGFA, PTPN14, CRIM1, TIMP2, UGCG, ITGA3, DOCK5, MCL1, ATXN1, HIVEP2, WNT5B, SDK1, SMYD3, ACTN1, EXT1, PICALM, NOTCH2, PCBP2, PBX3, SHB, INTS6, KPNA4, MYO10, RUNX1,
TEAD1, IGF2BP2, ABL2, HSPA8, CALD1, SMC4, MT1X, TANC2, MACF1, PPFIBP1, SIPA1L1, PTPRG, COL5A1, SLCO4A1, PRRC2A, TLE4, SEMA5A, AXL, MICAL2, COL27A1, WWOX, EPB41L2, ACTG1, MBNL1, SET

Decreased expression (100):
HSPA5, HLA-B, HSP90B1, FTL, GAPDH, NAMPT, CANX, FN1, AHNAK, ARFGEF2, PHLDB2, TMSB4X, IFI6, B2M, BZW1, HLA-C, TXNRD1, PTMA, SOD2, CALR, TMSB10, IL6ST, PGK1, TUBB, POSTN,
SEC61A1, F3, HIF1A, TKT, HLA-E, ENO1, RAD21, LOC112694756, PLIN2, YWHAZ, STAU1, ARL6IP1, ANKRD10, GNAS, UBE2V1, OSMR, HNRNPU, CXCL8, ANXA2, CALM2, EIF1, COPB1, LDHA, SLC25A36, RPS24,
YWHAB, CTSD, PJA2, HNRNPK, ARF1, TPT1, SEC31A, SENP5, PDIA4, ATP13A3, CLTC, TMEM263, PNRC1, NPM1, ARPC2, CUL4B, SDCBP, ETS1, IFITM3, SCD, LMAN1, NFKBIZ, S100A6, CAVIN1, MORF4L2,
HDLBP, UBC, RPL12, MARCKS, AFF4, SSR1, TARS1, VIM, DIS3, S100A10, KDM3A, MARCHF6, IER3, RPL35A, YWHAE, SF3B2, LOX, SQSTM1, SWAP70, COL3A1, GNAI3, ZEB2, IFITM1, RPL34, GOLT1B
